Organism: Homo sapiens
Source: Harmonizome dataset LINCS L1000 CMAP CRISPR Knockout Consensus Signatures
Set type: gene perturbation
Association: gene-gene associations by differential expression of gene A following perturbation of gene B
Measurement: gene expression by L1000 assay

Increased expression (250):
RPS4Y1 CHEK2 AKR1B10 MTUS1 COPS7A PAN2 DES BRCA1 FHL1 PRDX2 LDB3 ATP2A2 SPRR3 IGF1 SIRT3 RGS5 IMPA2 ACTG2 FGFR1 ADCY3 GOLGA8A COG7 FOXF1 KDM5D VWF
TXLNA H1-0 FIS1 MYBPC1 CFD PLA2G2A CAV2 PRPF4 TFF1 HSPB8 FBLN1 EPB41L3 TGFBR2 PBX1 ENPP2 TFPI PDLIM5 ALDH1A1 MET CSE1L VCL CNN1 ID1 TNS1 SVIL
NR4A1 IGF2BP3 SYNM ATP1A2 ADGRG6 OLFM1 PNISR ZNF652 PLN ACTB NNMT NELL1 MBD1 AKR1C2 NKTR OXA1L MYOT HHEX KIF14 TTN MYLK ACTA1 RYR1 CAV1 CNTN1
SCD TCN1 NPC1 RNASET2 IGFBP6 GALNT12 ALDH1A2 USP13 TBL1X JPT2 TRRAP SORBS1 WASHC4 TPM3 MTHFD1 KLHL41 CPE RHOBTB3 MFAP4 TBC1D16 ACTN2 RANBP1 GPX2 ASAP1 PGD
NOTCH2NLA RBM26 MAP7 KANK2 NES GTSE1 SETBP1 SLC25A37 RBBP4 LAMC1 ACTC1 WASF2 SELE MSRB2 UNC13B TUG1 TACC1 CHAC1 PRRC2B DCHS1 MT1E SET CEP55 OPHN1 HNRNPA1
TGM2 PLEKHA5 PITRM1 MYL6B PRIM1 ZDHHC17 FSTL1 MSX1 PNMA1 KIF1B NOVA1 KIF20A NEMP1 CASQ2 CDCA3 AQP1 MAB21L2 ATP6V1D ZC3H13 PHACTR2 CAVIN2 SRSF1 HMBOX1 MYL1 NCAPD3
PRC1 BTBD3 DDR2 TPBG SERPINB4 DPYSL3 SRPX SLC19A2 TUBB2A NPY CXCL6 TBL1XR1 FYCO1 HACD3 TNNC1 LRIG1 FLT1 OGN PLAGL1 RPL10 MYH11 SLIT2 ACKR3 NDN PAFAH1B1
TMPRSS11D FBN1 AGR2 GYS1 HELLS GPATCH8 SPINK1 NR2F2 ZBTB20 COL15A1 MAP3K5 ESYT1 RGCC CEP43 CEACAM5 KLK12 SMCO4 IFI16 NBL1 DPT APOLD1 UBE2S MYO5C CD93 LPP
PYGM ACACB MITF RTN2 S100P ZMYND11 CCNB1 LMOD1 SEMA6A GUSBP3 ZNF106 KMT2A PER3 ANXA10 MB AKAP12 CSRP3 ATP2A1 RASA4 GTF2H2B DLST PRKDC ERLIN2 PHB1 SPATS2L
NUP107 AGTR1 BIN1 HDAC1 MCM10 TPM2 MOCOS EXOC5 NUP37 UQCR10 REEP1 ATAD2 CYP2C18 ADIPOR2 ENTPD4 SCNN1A RBMS3 PTCH1 MLLT10 APEX1 PLK1 SMC2 ATP5F1B NPIPB3 MCM5

Decreased expression (250):
DSP, SSBP2, CYP1B1, LTF, H1-2, CA12, PLAAT4, HTRA1, SCGB1D2, ALDH7A1, SCGB2A1, MMP9, XIC, SCGB2A2, METRN, S100A8, S100A9, CXADR, HDAC9, CTSD, ENC1, KRT7, NVL, CCL5, SERPINE2,
PTK2B, THBS1, INHBA, GAPDH, FTH1, IL2RG, CHST2, FOLR1, SLC5A6, PLAAT3, RASGRP1, TIMM22, CD52, PLIN2, CYP27B1, PTGS2, GADD45A, HS2ST1, KRT23, AMDHD2, WT1, H2AC6, POU2AF1, NT5E, BEX4,
TRAPPC6A, SLC39A8, MZB1, CD9, FCN1, SNAI2, IPO13, JCHAIN, ARL4C, CLDN3, TP53I3, VAV3, AQP3, CD8A, BAMBI, CSTA, PDCD4, C5AR1, DEPP1, RAB9A, PITX3, CUTA, STK26, THBS2, IGFBP2,
GPRC5A, TCL1A, BPHL, S100A14, COL11A1, DEGS1, CYFIP2, ITGA4, PAX5, CD3D, CHI3L1, LYN, LCK, PIK3CA, SPRED2, QPRT, TDP2, LRRC15, H2AC25, ANXA4, LDOC1, FNDC3B, EHF, AZGP1, RPS27L,
PDLIM1, NPEPL1, KRT14, HLA-DQA1, MS4A1, COCH, TDRD12, SUGCT, SLC7A7, CCNA1, RCBTB2, ADM, PRKAR2B, KLK5, CDH1, CD37, CCL19, SMYD2, PLBD1, PHACTR1, DEFA4, H2BC5, CRYM, GPSM3, SWAP70,
VTCN1, LAMP3, EPHX1, ZNF580, PCK1, LBH, RUNX3, PRG2, IFIH1, IGFBP3, SCUBE2, GSDME, CD59, TNFRSF12A, NCF1C, TCEAL9, FCGR2B, CCL20, CR2, PARP8, PLPPR1, IFI30, COMP, CD79A, DEPTOR,
TUBB2B, EMP3, TGFA, POSTN, PRSS8, FKBP11, PHLDA2, CD22, CST6, CAMP, PECR, HMOX1, IFI6, DIO1, KRT16, STXBP2, CDKN1A, MINK1, ATP6V0D1, GABRP, GNLY, TNFRSF17, CYBB, ZNF415, PPA1,
CDK14, ARHGEF18, EHD1, MGAM, NUDT9, NUPR1, TM4SF1, SUPV3L1, SMAD7, CD27, AQP9, C2, RFTN1, CLTB, GPX7, LSR, DUSP11, LEF1, AEBP1, MYO5A, XCL1, ST6GALNAC5, ATOX1, DPEP1, CLIC5,
SAT1, CRABP2, AAMDC, OAT, KRT15, H2BC12, YPEL5, CFB, LGALS2, PGRMC2, CD86, SPTSSA, ZMAT3, OSGIN1, TMPRSS4, ZIC1, NELL2, PIK3R1, PID1, POLR2L, PNMA8A, SFRP4, NSG1, ELF5, CST7,
MMP11, PTPRO, VGF, KLRK1, MPC2, HSPA2, DNAJB2, GLDC, SLC1A1, WASL, CEMIP, GOLIM4, PXDC1, CRIP1, GRN, BCL2A1, CLC, VPREB3, SLC4A4, SDC1, STK38L, MCOLN1, P4HA1, IER5, MVP

Gene list: LILRA2
leukocyte immunoglobulin like receptor A2 (NCBI Entrez Gene Database, 11027)
Link: https://ncbi.nlm.nih.gov/gene/11027
